# LJP005 HS578T 24H-buparlisib-3.33

Organism: Homo sapiens
Source: Enrichr library LINCS L1000 Chem Pert
Set type: genes differentially expressed after treatment with a drug or compound
Resource: https://clue.io/

Up-regulated or higher (81):
CBX7, GABRP, SRPX, TMPRSS3, IKZF1, PIP, IL7, TRIB2, CHI3L1, SLC26A2, NTS, CITED2, DRC9, CRYBG1, F2RL1, CXCL3, ANKRD36B, STEAP1, NELL2, KLRK1, STX1A, TSPAN13, CCL18, MYO5C, PILRB,
HMG20B, RPS6KA2, NT5E, TFAP2C, ETV1, GLRX, F2R, MAGEB2, CXCL8, NMT2, APOD, TFPI, BCL11A, AZGP1, DLG5, IGFBP1, SOX4, FOXO4, TNC, GATA3, PLCG2, EGR1, IGF2BP3, SCD5, RBM47,
TULP4, TFF1, LTF, HSD11B1, RNASET2, KIF20A, SNHG32, DUSP22, COLEC12, F13A1, MEF2C, FABP4, CCL20, H2BC8, CRIM1, KRT19, CCN2, CTSK, CXCL1, CARMIL1, SNCA, H2AC6, CSGALNACT1, DUSP6, SYT1,
SYNE3, HBE1, RGL1, CDK19, SELL, FNBP1

Down-regulated or lower (51):
AK4, ATP1B1, BNIP3, CADM1, CD24, CDC6, CLU, CSE1L, CTSB, CXCL10, CXCL9, DDIT4, DHCR24, DTL, EIF5A, FLRT3, GALE, GINS2, GNAS, GOLT1B, GPI, GSTP1, L1CAM, LIMCH1, MCM2,
MCM5, MLLT11, NET1, NME1, OTUB1, PAICS, PCP4, PPP1R3C, PRMT1, RECQL, RFC2, RGS1, ROBO1, S100A2, SEL1L3, SERPINA1, SLC2A1, SLPI, SNRNP25, STIP1, TAGLN2, TMEM176B, TPI1, TUBB, UPP1,
ZWINT
